Gene set: Rimonabant (Hydrochloride)_SHP-77
Species: Homo sapiens
Database: Harmonizome dataset Tahoe Therapeutics Tahoe 100M Perturbation Atlas
Description: Rimonabant (Hydrochloride) perturbation in SHP-77 cell line (Tahoe Therapeutics)
Set type: drug perturbation
Association: gene-drug perturbation associations by differential expression of gene following drug perturbation
Measurement: gene expression by RNA-seq

Increased expression (100):
PTMA, PDE10A, HNRNPA2B1, HSP90AB1, MYH9, HNRNPU, CTNNA1, RPL4, KDM3A, PPP6R3, CENPF, DNAJC5, TOP2A, CAMTA1, SET, UBR5, NPM1, VEGFA, XPO1, TPM3, MATR3, ARGLU1, CCNY, MED13L, MKI67,
CA8, RPS3, TRIO, SPTBN1, SMOC1, ZNF292, HMGB2, POLR2B, HMGB3, AFF1, SMC1A, SINHCAF, CHD7, SSBP2, SPAG5, NAP1L1, PCBP3, CDK5RAP2, ATAD2, IRS2, CKAP5, DENND1A, DYRK1A, PPME1, MARCHF6,
HNRNPR, HNRNPA1, SYNCRIP, TOP2B, YWHAE, MACF1, NUMA1, PPP2R2A, PLOD2, MYEF2, HNRNPH1, NCKAP1, MLLT10, LUC7L3, PCM1, RPS12, LMNB1, IQGAP3, TMSB4X, PTK2, OGA, TSPYL2, SNRNP200, RPL37, ZEB1,
HSPA8, MBNL2, YWHAQ, BCLAF1, RPL7, NCAM1, FAT1, ELP2, YY1AP1, AUH, TNKS, PUM2, EIF3A, XRCC6, BHLHE40, NBAS, KDM1A, PCCA, PICALM, SYBU, GIGYF2, ANKRD28, RRM2, SFPQ, SUPT5H

Decreased expression (100):
EGR1, NRG1, NALF1, GAPDH, SNAP25, STC1, MAP1B, GPC6, SNTG1, NDRG1, NKAIN2, FTL, RIMS2, IGFBP2, STXBP5, KCNB2, LOC112694756, PTCHD4, IGFBP5, TOX, P4HB, PDIA3, PEG10, SGIP1, FNDC3A,
MYCBP2, CNKSR3, NR3C1, ACTG1, NBEA, SMYD3, MT2A, TSHZ2, GRIK1, RAB7A, SCG2, RIT2, PHLDA1, RPS6, FTH1, EPHA6, NCKAP5, PARM1, ARFGEF3, ST18, CPE, ERRFI1, ANKRD17, DOCK5, TXNRD1,
INHBA, CACNA2D1, SCFD2, RNF213, GNAS, ZNF804A, SYT1, TANC2, POTEF, CACNA1D, HSP90AA1, ISG15, NF1, SLC36A4, PEX5L, SIPA1L3, EFNA5, ZBTB20, ZC3H12B, GNG4, KCND2, ANKHD1, STAT1, RPL35A, KIF26B,
CALCA, DGKB, GPC5, HM13, POU6F2, AGO2, TAS2R14, SSR2, PNPT1, MCTP1, SLC7A11, RIGI, NAV2, ESRRG, GMDS, ENO1, EIF4G3, SIK2, IFI6, CDK13, PFN1, RORA, SLC38A2, ZFHX3, PALLD
